Gene list: CPC016 SKB 24H-clocortolone pivalate-10.0
Species: Homo sapiens
Database: Enrichr library LINCS L1000 Chem Pert
Set type: genes differentially expressed after treatment with a drug or compound
Resource: https://clue.io/

Up-regulated or higher (22):
- ABCC6 (ATP binding cassette subfamily C member 6)
- ABCF2 (ATP binding cassette subfamily F member 2)
- ABLIM1 (actin binding LIM protein 1)
- ADCK2 (aarF domain containing kinase 2)
- ADCY2 (adenylate cyclase 2)
- BBX (BBX high mobility group box domain containing)
- BCR (BCR activator of RhoGEF and GTPase)
- BMP15 (bone morphogenetic protein 15)
- BRD4 (bromodomain containing 4)
- CCKAR (cholecystokinin A receptor)
- CDH2 (cadherin 2)
- CDK19 (cyclin dependent kinase 19)
- DDX19A (DEAD-box helicase 19A)
- DPT (dermatopontin)
- FKBP14 (FKBP prolyl isomerase 14)
- HCG4B (HLA complex group 4B)
- HLA-DMA (major histocompatibility complex, class II, DM alpha)
- IL1R2 (interleukin 1 receptor type 2)
- NAXD (NAD(P)HX dehydratase)
- PPP1R17 (protein phosphatase 1 regulatory subunit 17)
- ZNF862 (zinc finger protein 862)
- ZNF91 (zinc finger protein 91)

Down-regulated or lower (83):
- ADCY9 (adenylate cyclase 9)
- ANKRD12 (ankyrin repeat domain 12)
- ATP1B1 (ATPase Na+/K+ transporting subunit beta 1)
- C2CD2 (C2 calcium dependent domain containing 2)
- CAPN11 (calpain 11)
- CDC14B (cell division cycle 14B)
- CDC16 (cell division cycle 16)
- CEP76 (centrosomal protein 76)
- CHAC1 (ChaC glutathione specific gamma-glutamylcyclotransferase 1)
- CLCNKB (chloride voltage-gated channel Kb)
- CPD (carboxypeptidase D)
- CTSL (cathepsin L)
- CXCR4 (C-X-C motif chemokine receptor 4)
- DCTD (dCMP deaminase)
- DPF2 (double PHD fingers 2)
- ERC2 (ELKS/RAB6-interacting/CAST family member 2)
- FASTKD5 (FASTK mitochondrial RNA regulator 5)
- HMX1 (H6 family homeobox 1)
- HOMER2 (homer scaffold protein 2)
- IFT122 (intraflagellar transport 122)
- IL16 (interleukin 16)
- INTS9 (integrator complex subunit 9)
- KAZN (kazrin, periplakin interacting protein)
- KCNJ5 (potassium inwardly rectifying channel subfamily J member 5)
- KLHL9 (kelch like family member 9)
- L1CAM (L1 cell adhesion molecule)
- LAMB4 (laminin subunit beta 4)
- LDB3 (LIM domain binding 3)
- LHCGR (luteinizing hormone/choriogonadotropin receptor)
- MAP2K2 (mitogen-activated protein kinase kinase 2)
- MAPKBP1 (mitogen-activated protein kinase binding protein 1)
- MARS1 (methionyl-tRNA synthetase 1)
- MDN1 (midasin AAA ATPase 1)
- MOG (myelin oligodendrocyte glycoprotein)
- MT1G (metallothionein 1G)
- MTMR7 (myotubularin related protein 7)
- NCR1 (natural cytotoxicity triggering receptor 1)
- NPEPL1 (aminopeptidase like 1)
- NPRL3 (NPR3 like, GATOR1 complex subunit)
- NQO2 (N-ribosyldihydronicotinamide:quinone dehydrogenase 2)
- OPRM1 (opioid receptor mu 1)
- OR10J1 (olfactory receptor family 10 subfamily J member 1)
- P2RY13 (purinergic receptor P2Y13)
- PEX11A (peroxisomal biogenesis factor 11 alpha)
- PLCE1 (phospholipase C epsilon 1)
- PLSCR2 (phospholipid scramblase 2)
- PLXNA1 (plexin A1)
- PMS2P5 (PMS1 homolog 2, mismatch repair system component pseudogene 5)
- PODXL (podocalyxin like)
- POLR2I (RNA polymerase II subunit I)
- PPIA (peptidylprolyl isomerase A)
- PPIC (peptidylprolyl isomerase C)
- PPP1R14B (protein phosphatase 1 regulatory inhibitor subunit 14B)
- PRKX (protein kinase cAMP-dependent X-linked catalytic subunit)
- PRX (periaxin)
- PTMA (prothymosin alpha)
- RBKS (ribokinase)
- RFPL2 (ret finger protein like 2)
- RFX1 (regulatory factor X1)
- RPA1 (replication protein A1)
- RPAIN (RPA interacting protein)
- RPL18 (ribosomal protein L18)
- RREB1 (ras responsive element binding protein 1)
- SERPINB13 (serpin family B member 13)
- SIKE1 (suppressor of IKBKE 1)
- SLC22A1 (solute carrier family 22 member 1)
- SLC26A1 (solute carrier family 26 member 1)
- SLC29A1 (solute carrier family 29 member 1 (Augustine blood group))
- SLC38A7 (solute carrier family 38 member 7)
- SOD2 (superoxide dismutase 2)
- SPINK2 (serine peptidase inhibitor Kazal type 2)
- SPPL2B (signal peptide peptidase like 2B)
- SQLE (squalene epoxidase)
- SRC (SRC proto-oncogene, non-receptor tyrosine kinase)
- SSTR3 (somatostatin receptor 3)
- TCEAL4 (transcription elongation factor A like 4)
- TCP11L1 (t-complex 11 like 1)
- TJAP1 (tight junction associated protein 1)
- TMT1A (thiol methyltransferase 1A)
- TRIB3 (tribbles pseudokinase 3)
- WASF3 (WASP family member 3)
- WSB1 (WD repeat and SOCS box containing 1)
- ZKSCAN4 (zinc finger with KRAB and SCAN domains 4)
